Newly Formed Oligodendrocyte-Enriched Genes In Mouse Cortex PMID25186741
Mus musculus, Enrichr library HDSigDB Mouse 2021

Study: PMID:25186741
Set type: gene signatures collected for Huntington's disease research
Resource: https://www.hdinhd.org/

Genes (37):
Mical3, Cyfip2, Nfasc, Glrb, Miga1, Rnf122, Bmp4, Slc12a2, Strn, Atrn, Sema5a, Ppp2r3a, Tns3, Frmd4a, Fmnl2, Shisal1, Lims2, Chn2, Tmem108, Tmem163, Gp1bb, Elovl6, Pik3r3, Cdc37l1, Itpr2,
Rras2, Samd4b, Mycl, Fam3c, Ssh3, Rap2a, Fyn, Cnksr3, Cemip2, Enpp6, Cdv3, Ust
